# CRCGN015_MCF10A_48H:J14

Organism: Homo sapiens
Source: Harmonizome dataset Carcinogenome Chemical Perturbation Carcinogenicity Signatures
Set type: small molecule perturbation
Association: gene-small molecule perturbation associations by differential expression of gene following small molecule perturbation
Measurement: gene expression by L1000 assay

n-nitrosodiethylamine 33.43 um perturbation at 48 h in MCF10A (Carcinogenome)

Increased expression (6):
CETN3, GNAI1, PRKCQ, DDX42, PFKL, SNX11

Decreased expression (7):
- KRT14 (keratin 14)
- MT2A (metallothionein 2A)
- FAH (fumarylacetoacetate hydrolase)
- RPA3 (replication protein A3)
- RNF167 (ring finger protein 167)
- TSPAN4 (tetraspanin 4)
- C4A (complement C4A (Chido/Rodgers blood group))
